Set: BRD-K17743125_belinostat_PC3_24_h_0.04_um
Species: Homo sapiens
Database: Harmonizome dataset LINCS L1000 CMAP Signatures of Differentially Expressed Genes for Small Molecules
Set type: small molecule perturbation
Association: gene-small molecule associations by differential expression of gene following small molecule perturbation
Measurement: gene expression by L1000 assay

Increased expression (64):
- RAP2A (RAP2A, member of RAS oncogene family)
- PTGS1 (prostaglandin-endoperoxide synthase 1)
- MBD4 (methyl-CpG binding domain 4, DNA glycosylase)
- ABAT (4-aminobutyrate aminotransferase)
- SLC26A2 (solute carrier family 26 member 2)
- ARG1 (arginase 1)
- AKR1C2 (aldo-keto reductase family 1 member C2)
- BEX1 (brain expressed X-linked 1)
- RGS2 (regulator of G protein signaling 2)
- MXI1 (MAX interactor 1, dimerization protein)
- TARBP1 (tRNA guanosine 2 -O-methyltransferase TARBP1)
- GALNT6 (polypeptide N-acetylgalactosaminyltransferase 6)
- GPX3 (glutathione peroxidase 3)
- FLRT3 (fibronectin leucine rich transmembrane protein 3)
- PROM1 (prominin 1)
- MVP (major vault protein)
- ADH1B (alcohol dehydrogenase 1B (class I), beta polypeptide)
- GLIPR1 (GLI pathogenesis related 1)
- PRKAR2B (protein kinase cAMP-dependent type II regulatory subunit beta)
- TMSB15A (thymosin beta 15A)
- VWA5A (von Willebrand factor A domain containing 5A)
- AKR1C3 (aldo-keto reductase family 1 member C3)
- FHL1 (four and a half LIM domains 1)
- VDAC1 (voltage dependent anion channel 1)
- CRYBG1 (crystallin beta-gamma domain containing 1)
- EFNB2 (ephrin B2)
- RHOBTB3 (Rho related BTB domain containing 3)
- HLA-DQB1 (major histocompatibility complex, class II, DQ beta 1)
- XIST (X inactive specific transcript)
- SLPI (secretory leukocyte peptidase inhibitor)
- NRCAM (neuronal cell adhesion molecule)
- VNN1 (vanin 1)
- CADM1 (cell adhesion molecule 1)
- PERP (p53 apoptosis effector related to PMP22)
- PLA2G2A (phospholipase A2 group IIA)
- SELL (selectin L)
- PNRC1 (proline rich nuclear receptor coactivator 1)
- AKR1C1 (aldo-keto reductase family 1 member C1)
- SH3BGRL3 (SH3 domain binding glutamate rich protein like 3)
- GDF15 (growth differentiation factor 15)
- ARF3 (ARF GTPase 3)
- MSRB1 (methionine sulfoxide reductase B1)
- TNFSF10 (TNF superfamily member 10)
- LEF1 (lymphoid enhancer binding factor 1)
- FCER1A (Fc epsilon receptor Ia)
- PLAAT4 (phospholipase A and acyltransferase 4)
- 1060P11.3
- MLLT11 (MLLT11 transcription factor 7 cofactor)
- INHBA (inhibin subunit beta A)
- BEX4 (brain expressed X-linked 4)
- GSTM3 (glutathione S-transferase mu 3)
- CPM (carboxypeptidase M)
- AREG (amphiregulin)
- ALCAM (activated leukocyte cell adhesion molecule)
- GUCY1A1 (guanylate cyclase 1 soluble subunit alpha 1)
- ATP2B4 (ATPase plasma membrane Ca2+ transporting 4)
- CLCA2 (chloride channel accessory 2)
- CAMK2N1 (calcium/calmodulin dependent protein kinase II inhibitor 1)
- TACSTD2 (tumor associated calcium signal transducer 2)
- CD24 (CD24 molecule)
- BPGM (bisphosphoglycerate mutase)
- BAMBI (BMP and activin membrane bound inhibitor)
- SC5D (sterol-C5-desaturase)
- LRRFIP1 (LRR binding FLII interacting protein 1)

Decreased expression (22):
PGAP3, PDLIM1, SPARCL1, COPS7A, RNH1, HPRT1, REEP5, IGL, SAP18, SERPINH1, MMP12, KIF14, MT1E, ZMYM2, S100A2, CXCL5, SQSTM1, PUS7, TCF7L2, PTX3, HSPH1, PMP22
